Gene set: CRCGN012_HEPG2_24H:F09
Species: Homo sapiens
Database: Harmonizome dataset Carcinogenome Chemical Perturbation Carcinogenicity Signatures
Description: DMSO perturbation at 24 h in HEPG2 (Carcinogenome)
Set type: small molecule perturbation
Association: gene-small molecule perturbation associations by differential expression of gene following small molecule perturbation
Measurement: gene expression by L1000 assay

Increased expression (39):
PNKP, CSK, STIMATE, AMDHD2, INPP4B, NR1H2, ATP11B, CBR3, BACE2, HERC6, MYLK, C2CD2, MLLT11, ADO, NOTCH1, VGLL4, ABCC5, KLHL21, RPL39L, SMIM40, HOXA10, EPHA3, ADH5, ABHD6, PTOV1,
PRR15L, FBLN5, NUDT9, RUVBL2, LOC122526780, IKBKE, MAP7, CCNA1, ANO1, GPATCH8, TIAM1, IKZF1, ZFTA, F7

Decreased expression (24):
- LDHD (lactate dehydrogenase D)
- HSD17B11 (hydroxysteroid 17-beta dehydrogenase 11)
- PCNA (proliferating cell nuclear antigen)
- TARBP1 (tRNA guanosine 2 -O-methyltransferase TARBP1)
- RPIA (ribose 5-phosphate isomerase A)
- UGDH (UDP-glucose 6-dehydrogenase)
- HSPB1 (heat shock protein family B (small) member 1)
- HERPUD1 (homocysteine inducible ER protein with ubiquitin like domain 1)
- IARS2 (isoleucyl-tRNA synthetase 2, mitochondrial)
- TUBB6 (tubulin beta 6 class V)
- ADI1 (acireductone dioxygenase 1)
- RFC2 (replication factor C subunit 2)
- DNAJA3 (DnaJ heat shock protein family (Hsp40) member A3)
- KTN1 (kinectin 1)
- BPHL (biphenyl hydrolase like)
- MAPK13 (mitogen-activated protein kinase 13)
- CNDP2 (carnosine dipeptidase 2)
- CDKN1B (cyclin dependent kinase inhibitor 1B)
- SCAND1 (SCAN domain containing 1)
- PRPF4 (pre-mRNA splicing tri-snRNP complex factor PRPF4)
- NVL (nuclear VCP like)
- ZMIZ1 (zinc finger MIZ-type containing 1)
- SNX11 (sorting nexin 11)
- MAP4K4 (mitogen-activated protein kinase kinase kinase kinase 4)
